PITX3
Homo sapiens, Harmonizome dataset LINCS L1000 CMAP CRISPR Knockout Consensus Signatures

paired-like homeodomain 3. This gene encodes a member of the RIEG/PITX homeobox family, which is in the bicoid class of homeodomain proteins. Members of this family act as transcription factors. This protein is involved in lens formation during eye development. Mutations of this gene have been associated with anterior segment mesenchymal dysgenesis and congenital cataracts. [provided by RefSeq, Jul 2008] (NCBI Entrez Gene Database, 5309)

Link: https://ncbi.nlm.nih.gov/gene/5309
Set type: gene perturbation
Association: gene-gene associations by differential expression of gene A following perturbation of gene B
Measurement: gene expression by L1000 assay

Increased expression (249):
WDR7, METRN, MAP7, HS2ST1, PLA2G2A, MLPH, COL11A1, CCNA2, SCGB2A2, SNCA, APOD, SCGB1D2, TPSAB1, DDAH1, PMP22, SFRP4, TAGLN, ENPP1, AGR2, ARHGAP29, TSPAN4, GALNT1, PRKACB, TNNT1, PRG2,
CALML5, BCHE, NBPF10, PAN2, SCGB2A1, AZGP1, EFNA1, RAD23B, ENC1, PDGFRA, ELANE, RTN3, GATA6, TFF1, IRS2, WT1, PKP2, GUSB, PDLIM3, SCG5, WSB1, CRIP1, DEFA4, GALNT7, ATP2A3,
PHACTR2, TDO2, CLEC2B, CD163, MEIS2, WASHC4, IRS1, GJA1, FILIP1L, MYO6, RNASE1, GOLGA8A, ALDH1A1, CALD1, DCN, CLDN1, CNR1, IQGAP2, TGFBR2, MFAP5, MTUS1, EFNB2, TMSB15A, HOPX, DEGS1,
NSMF, RAMP1, CILP, MARCKSL1, ADARB1, GBP1, PIK3R1, VNN1, SPRY1, COMP, MCOLN1, PACSIN2, DMXL2, PAWR, FGFR1, GLUL, ELOVL5, TMPRSS4, CFD, CLDN3, DGKZ, EREG, NXN, C3AR1, KLK5,
DNAJA3, XIC, ZDHHC11, SLC39A8, ANKRD27, NARS1, SNAI2, NCAM1, TXNL1, LGR4, DNAJC12, HERC2, TIMP3, PAEP, CCL8, APBA2, TPP1, THBS1, NEAT1, DSP, SIK1, SERPINF1, CRISP3, DOCK9, MMRN1,
RAPSN, TSPAN12, SPARCL1, TCN1, KRAS, AKR7A2, GUCY2C, TFF3, PLA2G7, MARCKS, ACTN1, PEG3, NR2F1, HAUS3, MYRF, CAMP, PLN, COL10A1, BLTP1, PRTN3, CASP10, CEL, CLDN4, TRAPPC8, RNASE2,
CERS6, FGL1, PDLIM5, COLEC12, PPP3CA, CMTR1, SLC27A2, SERPINB2, BRD2, CDK5RAP3, NFATC3, WASL, COL5A2, ALDH1A3, NUPR1, FUT9, SKI, LRBA, MAPKBP1, AZU1, BTBD3, SLC39A14, CDC7, E2F8, RCAN2,
SPINK2, MAN1A2, GFAP, PTGER4, OSBPL10, MGST2, CKM, TGOLN2, F2R, MB, AGPAT5, PBX1, PIEZO1, ROCK1, RARRES1, RBL2, HNRNPA3, PIP, CXADR, CERT1, PDE2A, KIF5B, ALDH3A2, ZEB1, IL18,
CXCL9, POF1B, HIRA, AMIGO2, FCGBP, F5, PAXIP1, DDX60, NECTIN3, WNT4, EPB41L4B, RAB26, AKR7A3, RGS16, AMDHD2, NAA15, KCND3, MYB, COL3A1, F2RL1, SCARB2, CHST2, ESR1, ABAT, PTK7,
RHOB, IPO9, LUC7L3, C3orf52, ADCY9, CEACAM8, SLITRK5, DAPK3, DPYSL3, CYP39A1, FBN1, SYNJ2BP, AGAP1, PAX6, MSANTD2, TWIST1, NRCAM, PAPOLG, PPT1, AKAP8, ANO1, DPP4, RRM2, HOMER3

Decreased expression (249):
XPO7, FIS1, GNAS, RPS4Y1, SERPINA1, DEFB1, SSBP2, PTK2, SLC2A1, CAPG, COPS7A, GPRC5A, FABP5, TNFSF10, RBM34, TPBG, HOXC10, SPRR3, IFI16, DOK5, WFDC2, TNS1, UCHL1, TRIP6, PUF60,
LGALS3BP, IGFBP5, TFPI2, NIBAN1, LGALS13, TNC, MAGEA3, LITAF, IFI44L, MME, EYA2, PTGS2, PTHLH, DEPP1, CXCL14, SPINK5, MDK, CETN2, TAC1, IL2RG, SELL, PPP1R1A, KDM5D, CSRP2, MAL,
TP53I3, TNFAIP6, ATF3, EIF1AY, DNAJB9, LSP1, KCNJ16, G0S2, MET, GALNT14, CAPNS1, GPC3, KRT13, SERPINB9, YWHAZ, HILPDA, JCHAIN, PEX2, CYBA, SGCE, AKR1B10, MIA, MAOB, EMP2, AKR1C2,
SLC16A4, ARG2, CHEK2, IKBKE, DAZAP2, CXCL8, NPY1R, MAGEA12, STK17A, PHLDA1, ASAP1, TACSTD2, ISG20, CXCL5, C1orf54, UMOD, CRYBG1, KRT17, SLC4A1, PRKCA, ARPC1A, STAT3, TMEM243, MLF2, STK24,
UBE2E3, IGFBP6, TGFBI, PNMA8A, DENND1B, LTA4H, FOLR1, ASS1, EFEMP2, PLIN3, ADM, LMO2, MMP7, PEG10, SIRT3, CYP1B1, FOXG1, PLEKHA5, STC2, RHCG, SEPHS1, TMEM140, TGM2, BHMT2, HEY1,
MXI1, RETREG1, MRPL19, R3HDM4, TSPAN8, ACTB, SMOX, HOXC6, ARMCX2, UBXN7, ALOX5, CSTA, CEACAM7, PI3, NMB, P3H2, TUBB2A, AGO2, SELENOT, TBL1XR1, PLAUR, FLT3, ALDH5A1, IGSF1, AQP3,
PXDN, NPHS2, RAB21, PHC1, PRNP, C3, MAGEA1, WNK1, AIM2, SPRR1B, STEAP1, IFIT3, GLUD2, GPI, WDR45, AP2M1, FBN2, CLCA4, HOXB2, IFIT1, WIF1, ITIH5, THBD, BHMT, IRF4,
PPP6C, TRIM22, LGALS3, RELB, ZDHHC6, SET, YWHAE, ARMCX1, SORL1, EEF1D, ACSL6, RALB, CDH1, SH3BGRL3, SLC35G2, ATN1, FBL, PPARG, RAB4B, H2AC6, BTF3P11, ENTREP1, CLMN, BMP7, KCNJ15,
BPGM, S100A2, PPP1R3C, SRC, ANKS1B, NRIP3, BCL3, RBMX, PKIA, TRIM8, AK4, KMO, COPS5, CD59, CDK14, TAF10, SLC35E3, NES, MALL, STAC, LHFPL6, AKR1C1, CLDN10, ASNS, BMP2,
ARMCX6, PMEPA1, IL6ST, JPT1, ZSCAN18, TMEM255A, PGD, PLAT, S100A11, CYB5R2, CFI, MFAP4, BEX4, TCEA1, CDH6, DMTN, TMT1A, UXS1, GABRP, NAB1, GGH, ANXA2P2, METTL9, GSTP1
